Organism: Homo sapiens
Source: Harmonizome dataset LINCS L1000 CMAP CRISPR Knockout Consensus Signatures
Set type: gene perturbation
Association: gene-gene associations by differential expression of gene A following perturbation of gene B
Measurement: gene expression by L1000 assay

Increased expression (249):
HOPX, MAP7, HBB, SYNGR3, SSBP2, CRIP1, PBX1, DPYSL3, EIF1AY, AQP1, MAN2A1, LSM5, RPS4Y1, DNAJA3, KDM5D, SRC, IGF2BP3, CLU, FGFR1, ISG15, EEF1A2, HPGD, MSX1, IMPA2, SCGB1D2,
MX2, SPARC, SEMA6A, TFPI, CD99, DNMT3A, GALNT7, AKAP8, TMSB15A, BST2, MBOAT7, MTCL1, GNAS, EDN3, FABP4, IFI27, TENT5A, CYP4B1, LMO3, LY6E, MT1F, MGLL, TLE4, SCGB2A2, NOVA1,
PHACTR2, SPINK2, PRAME, SFTPB, CASP10, HHEX, DCLK1, WDR7, IFI6, MT1G, TGFBR3, GAPDH, FHL1, FGFR3, GNAI1, RPS6KA2, FGF13, WASHC4, MT1H, OAS3, RASSF2, TSPAN13, PFDN4, SFTPA2, FKBP1B,
DMD, VWF, SI, CTSZ, ENPP2, ALCAM, CGA, MELK, LGALS1, ADGRL2, ARHGAP29, SPRED2, SELENOP, NKX2-1, SP110, PLA2G2A, ATP6V1D, ELAPOR1, REEP1, IFIT1, COL15A1, SST, SLC26A3, HERC5, STAT3,
ZSCAN31, MTUS1, CAVIN2, RIGI, TCF4, MT1M, ALDH1A1, MEP1A, TRIM22, RBPMS, KRT18, NEFH, FSTL1, LEPR, PLSCR4, ZNF512B, PDGFD, MFAP5, SPTBN1, ADGRG6, ALDH1A2, MAGEA3, GAB2, ACTB, DHRS11,
P2RY14, LY75, TYRP1, PLCB4, HAL, EIF4G1, CST3, FOXN3, BTBD3, DRAM1, ASF1B, KIF16B, CCL14, PTGIS, EPPK1, FILIP1L, NLRP2, HOXB7, ITGA6, NSG1, ERG, LPP, CPQ, EMX2, CXCL14,
MYH11, ELK3, HEBP2, XK, FZD5, TAL1, SFTPC, ARNT2, EPB41L3, F2R, ABCA8, DDX3Y, TTC39A, VCL, GPM6A, PLAGL1, CKS1B, CHKB, SLC6A8, COL3A1, SNX7, SREBF1, TRIM44, SLC25A24, DIO2,
NID1, MALL, PXDN, TACC1, UBR4, MX1, GSTM3, MZT2A, HCRT, ING2, IFI16, DLK1, DCPH1, GUCY2C, BAD, FLRT3, CHP2, SOSTDC1, KRT1, MACF1, ZBED1, QKI, WFDC1, CHGB, BCAP31,
KPNA6, VPS35, MCUR1, MARCKS, CPS1, IFI44L, LMO2, MFSD6, EZR, KLK5, ULK2, LAMA5, HEPH, SERPINB9, PHACTR4, MYO1C, OXTR, RBMS1, TMX4, IDS, CCND2, CARTPT, SYNE2, BASP1, VCP,
MMRN1, RCAN2, LGR4, SRPX, GCG, FAM193A, SETBP1, HNRNPL, ZNF750, CDIPT, KRT20, EFNA1, ZNF654, GCH1, RHOF, PTCH1, COL4A5, TCIM, GGT1, FOXO1, FNBP1L, RASA4, STX7, RFTN1

Decreased expression (248):
LCN2, CHAC1, INHBA, CXCL8, ZDHHC6, VEGFA, S100A2, CXCL1, ASS1, SERPINA1, S100A9, CYP1B1, STEAP1, PTGS2, KRT19, MMP1, TRIB2, CSTA, COG7, SNAI2, HTRA1, PI3, COPS7A, KRT17, LTF,
JMJD6, CD74, CHI3L1, S100A8, MMP9, CCL20, P3H2, RRAGA, GPRC5A, AOC1, AEBP1, IGLL1, LRRC15, CEMIP, MMP7, BGN, KRT15, JAG1, SERPINF1, ALOX5, MUC5AC, PHLDA2, KRT5, CCL4, TRIM29,
G0S2, GADD45A, PTN, SORD, CFB, PTK2B, CLEC5A, MCOLN1, ALDH1A3, BCL2A1, SIRT3, AK1, ASXL2, POLR2D, IL1RN, LPXN, CD9, GABRP, TM9SF3, ROBO1, ASAP2, EVI2A, SFRP4, KRT14, EIF1AX,
CXCL5, PECR, MAL, SLC5A6, EMP1, H2BC5, IL7R, FPR1, SULF1, NPEPL1, IPO13, GLUL, TMEM176B, PLK2, STC1, SIX2, MMP10, CX3CR1, IGFBP1, TCN1, ODC1, EYA2, TNFRSF12A, CDK14, BAMBI,
POSTN, SOX9, NOTCH1, FCGR2B, CNPY3, TMEM158, NBL1, KYNU, IGFBP3, DBF4, TBC1D31, OSBPL3, ENC1, KCNF1, C5AR1, KLRK1, CDKN2A, WFDC2, PAN2, TGFB3, TPSAB1, COL16A1, HBEGF, CXCL3, MXRA5,
DSP, PPT1, ARHGAP22, STC2, SEC14L2, BIK, TMEM176A, KDELR3, NOL3, SLPI, SFN, RCAN1, SMURF2, CHI3L2, CPSF4, RGS1, CRELD2, ASNS, GFPT2, PDLIM4, NVL, KMO, MPC2, SUN1, C3,
COMP, SUGCT, FAM234B, GEM, ADD3, RGS10, FABP5, SNCA, MUC16, TFRC, RGS4, DIPK1A, EREG, CHP1, C3AR1, MCTP1, MET, MMP8, PTGES, BTK, ASPN, ITGAM, F3, BPGM, HP,
ALB, PLAUR, H1-0, MSMB, TES, SPON2, BHMT, M6PR, SHQ1, RCAN3, ALOX5AP, SATB2, CD177, PAK1IP1, PMEPA1, PIR, PKP1, PDE4DIP, RARRES1, SCO2, SLC1A5, TLR5, ZBTB18, HLA-DQA1, CEL,
NPY, RNF128, CA12, CLEC7A, SLC38A6, PHLDA1, SMC1A, CSRP2, RRAS, FAM107A, WDR3, NCF2, THBS2, COPZ2, PFKM, LIF, SYNE3, TGFA, LCP2, VAV3, COL6A3, PRKCA, PUM3, CAVIN3, CD14,
GPX2, LCK, AGAP1, BMERB1, MRPS10, ALDH4A1, GPR88, UFD1, DDX39A, NUDT3, OXA1L, JUNB, TRPV2, CAPN1, VCAM1, FGGY, LETMD1, FOSB, MMP3, FCER1G, STEAP3, COL9A2, FERMT1

Set: MED23
mediator complex subunit 23. The activation of gene transcription is a multistep process that is triggered by factors that recognize transcriptional enhancer sites in DNA. These factors work with co-activators to direct transcriptional initiation by the RNA polymerase II apparatus. The protein encoded by this gene is a subunit of the CRSP (cofactor required for SP1 activation) complex, which, along with TFIID, is required for efficient activation by SP1. This protein is also a component of other multisubunit complexes e.g. thyroid hormone receptor-(TR-) associated proteins which interact with TR and facilitate TR function on DNA templates in conjunction with initiation factors and cofactors. This protein also acts as a metastasis suppressor. Several alternatively spliced transcript variants encoding different isoforms have been described for this gene. [provided by RefSeq, Jul 2012] (NCBI Entrez Gene Database, 9439)
Link: https://ncbi.nlm.nih.gov/gene/9439
